Organism: Homo sapiens
Source: Enrichr library RummaGEO DrugPerturbations 2025
Set type: genes differentially expressed after treatment with a drug or compound
Resource: https://rummageo.com/

Up-regulated or higher (360):
ACAP3, ACBD5, ACOD1, ACTL10, ADAM30, ADAMTS17, ADNP2, AGMO, AHI1, ALG10B, ALYREF, AMER2, AMPD1, ANKRD62, AREG, ARL5B, ATAD2, ATAT1, ATG3, ATP6V1E1, BARD1, BEND4, BIRC5, BRCA2, BRIP1,
BTK, BUD31, C16orf89, C18orf63, C1orf116, C20orf173, C8A, CACNB2, CAPZA3, CASP8AP2, CATSPERD, CCNB1, CD207, CD22, CD300LB, CDC6, CDCA4, CEACAM20, CENPM, CEP128, CEP55, CGAS, CHAMP1, CHCT1, CHMP2B,
CKB, CKS1B, CLDN9, CLEC17A, CLSPN, CNPPD1, COX4I2, COXFA4L2, CPEB4, CREB3L4, CRTAM, CSE1L, CTSW, CXCL8, CYP17A1, CYP3A43, DACH1, DBF4B, DCDC2C, DCK, DCLRE1B, DDC, DDX39A, DGCR8, DLGAP5,
DMBT1, DOCK3, DTL, DUSP5, DVL2, E2F1, E2F7, EGR1, EGR4, EME1, ESCO2, ESRRB, EXO1, EZH2, FAM111B, FAM221A, FANCM, FEN1, FEV, FGF16, FGFRL1, FNDC7, FOXJ1, FOXM1, FOXN4,
FRG1, FRMPD3, FUNDC2, FXR2, GAS2L3, GBP5, GDI1, GIMD1, GJA3, GLT1D1, GMNN, GOLGA6A, GP6, GTSF1L, GUCY2D, H2AC19, H2AC4, H2AZ1, H2BC17, H3C7, HBZ, HDGFL1, HES4, HGD, HHATL,
HLA-DQA1, HORMAD2, HSPA4, HTRA2, ICAM1, IDI1, IER2, IFIT2, IL1A, IL5, ILF2, INPP5K, INTS2, IRF1, IRF3, ITGB3BP, KAZALD1, KCNH7, KIAA1217, KIF20A, KIF24, KIF2C, KIFC1, KLF11, KNL1,
KPNA7, KREMEN2, KRT33B, LAGE3, LAMA4, LBX2, LCMT2, LDB3, LRRC40, LTA, LTF, LY6G6F, MAFG, MAGEA10, MAPK8IP2, MB, MCM10, MCM3, MCM4, MCM5, MCM6, MCM7, MCOLN1, MED17, MED26,
MEIOSIN, MELK, MGME1, MICB, MLNR, MMEL1, MMRN1, MOGAT1, MRPL12, MRRF, MSGN1, MSH2, MSR1, MUC17, MUSK, MYBL2, NAB2, NAV3, NCAPD2, NCAPD3, NCAPG, NCAPH, NCEH1, NEMP1, NETO2,
NFKBIB, NKX3-1, NPC1, NPFFR2, NPIPB2, NR4A2, NSG2, NSUN6, NUP155, OR51M1, OSGIN1, OVOL1, PAPPA2, PBK, PCDHA4, PCNA, PFDN2, PKLR, PKMYT1, PLPP6, PLS1, PMAIP1, POLA1, POLE, POLR1A,
POMK, PPP1R16B, PRC1, PRKCH, PROK1, PSME2, PTER, PTPRB, PVR, QTRT2, RACGAP1, RAD51, RASIP1, RECQL4, RELN, RESP18, RFWD3, RHBDF1, RLN2, RNASEH2A, RNF138, RNF167, RNF208, RNF222, RNFT2,
RNPS1, RPL26L1, RPL39L, RPP25, RRM2, RSPH14, RTP3, RTTN, RUMY4, RUSC1, SAE1, SCGB1D1, SCNN1G, SEPTIN12, SERPINB3, SERPINB4, SETD9, SETSIP, SH3GL2, SHCBP1, SKA3, SLBP, SLC10A3, SLC13A5, SLC17A8,
SLC25A10, SLC30A8, SLC39A12, SLC43A2, SLC9C2, SLU7, SMCO1, SMOC1, SNRPB, SNX31, SOSTDC1, SPAG5, SPATA22, SPMAP2L, SQSTM1, ST18, STIL, STX10, SUPV3L1, SUV39H2, SYNGR4, TACC3, TARS3, TBP, TCEAL7,
TEC, TEDC2, TEKT5, TEX26, TEX46, TFEC, TGIF1, TGM4, TGM7, THNSL1, TLR10, TMEM139, TMEM156, TMEM273, TMPRSS11E, TNFRSF8, TOPBP1, TOX4, TPX2, TRIM23, TRIM54, TRIM58, TSEN34, TSKS, TSPYL2,
TTK, TUBA4B, UBALD1, UBE2S, UNC45B, UROC1, USP37, VAMP1, VIL1, VXN, WBP2, WDHD1, WDR62, WDR76, XRCC2, YIPF7, YTHDC1, ZAR1, ZAR1L, ZBTB20, ZC3H4, ZFR2, ZGRF1, ZNF121, ZNF143,
ZNF160, ZNF280A, ZNF507, ZNF556, ZNF578, ZNF596, ZNF761, ZSCAN10, ZSWIM2, ZWINT

Down-regulated or lower (1571):
PTPRU, CCDC6, PIP4K2B, UBE2Q2, MLLT1, VPS51, MAP2K2, TCF25, OST4, TMEM214, UQCRC1, COL8A2, RNF170, TGFBR3, NRP1, CERK, ATP2B4, ACVR1, DENND4B, LSM7, TMEM8B, PLIN3, PBX2, GPX8, KLHDC3,
RGPD1, GOPC, PRELP, AEBP1, SEPTIN9, DENND2A, COL6A1, MFAP2, FAM120A, NPEPL1, LEPROT, FSTL1, GXYLT2, CCNY, AP1S1, TNRC18, PSMF1, TNNC1, GDNF, FYCO1, DSE, EMILIN2, FGFR1OP2, HAS2, RAB43,
NRG1, DDR2, PMM1, ARHGAP1, PCMTD2, NFATC4, CCNG1, BCAR3, ADD2, MPRIP, IGFBP4, SQLE, ZNF367, GFRA1, NEK7, ARHGAP21, TMOD2, DCTN1, TGFB1, UGGT2, WNT5A, TEAD1, CUEDC1, UBR3, CD109,
MAP4, NT5E, MICAL1, PCDHGA12, NDRG3, RPE, EEIG1, CCDC85A, NYNRIN, TSPYL1, PKN1, TOGARAM1, COL16A1, BTN3A1, SOS1, LSM14A, GNA11, CYFIP1, EN1, RAB10, STK11, PRDX5, DYM, MCL1, CTSZ,
AXL, POGLUT2, ITSN1, SLC39A14, NCSTN, EXT1, GPSM1, ASPH, FAT1, LHFPL6, GNG12, FBXO7, SLIT2, PXK, PI4KA, MTMR1, ADARB1, BCLAF1, EXOC7, MAGT1, IL13RA1, MAN1C1, BPTF, DPT, TRIP10,
ADAM12, POLR2M, DOK4, TRPC4AP, P4HA1, ACAD11, ATP5PB, NACAD, NBPF1, KCTD12, MED21, GBP2, ZNF532, MED13, DAAM2, ANGPTL2, EML1, GDE1, CERT1, PRKG1, PDGFRA, SCARF2, ST6GALNAC5, PABPC1, PDIA5,
PRKCA, CNTNAP1, KIAA0319L, PLEKHO1, KDM5D, IFNGR2, APPL2, MARVELD1, PEAK1, SCN1B, CDH18, REXO2, CDK2AP1, UQCRC2, EVC, KIF5B, MGAT5, ESYT1, CAMKK2, TM9SF2, MTSS2, ZBTB7A, HIC2, MRGPRF, TSPAN3,
UNC5B, TBL1X, IVNS1ABP, GPR107, SEPTIN2, N4BP1, ZXDC, RHOJ, HIF1A, STAT5B, COMT, COL4A1, LAPTM4A, SGIP1, KIDINS220, GPR161, HLA-A, MAP4K5, SNX7, RSPRY1, VSTM4, LAMC1, MYO9A, ITGA4, KDM4B,
FSCN1, C11orf24, BAG2, PGM1, BPNT2, UBR2, TSC22D1, MTCL1, MXI1, MRPS24, FBXW5, NCS1, CD248, PLEKHG2, CPXM2, TFAP2C, SYNE3, SFT2D2, RNASE12, PHLDB2, RRBP1, MEIS3, MICU1, CAV1, CRISPLD2,
KIAA1549, CLIP2, MAST2, MLEC, TIAL1, MYCBP2, ECE1, RAPGEF1, TSPAN9, SETD7, ZHX1, ALDH9A1, METTL23, DPY19L4, OSBPL5, GCN1, GPNMB, EEF2K, PRRX1, ALDH1L2, METAP1, FGF13, ATP11B, PTPN13, CAND1,
RAB18, ANXA6, RAI14, LGR4, NFIX, CREB3L1, FUT8, RFLNA, ACOD1, TBX5, SH3GL1, AIDA, LRRK1, ST3GAL1, DLGAP4, UBA7, CENPB, ZYG11B, APP, USP9Y, SNX9, SCPEP1, IQSEC1, BCAR1, SEPTIN8,
CRYBG1, SKIC3, MINK1, SCGB1D1, NXN, DZIP1, TSC2, TLE5, LMAN1, XRN1, PROC, SHARPIN, RIN3, DCBLD2, WIPF1, CFAP410, ETV6, DPY19L3, RER1, SLC2A10, MLLT6, GLMN, ITM2C, NDUFAF2, ENPP2,
PJA1, MAP3K7, MFAP4, THRA, ANAPC5, TRIM44, FAM168A, IGF2BP3, PPARA, PAFAH1B1, TMEM263, BMPR2, LAMA4, TWIST1, SMARCD2, SEC23A, ZFYVE21, DOCK7, GJA1, PDZRN3, POLR2E, PRKD2, SNX1, ZFP36L2, GLCE,
TLN2, POPDC1, KLHL5, SH3PXD2A, ZMIZ2, MMP11, NUPR1, CLSTN3, EPHB3, ARHGEF12, PHC1, ELFN1, DVL3, PLTP, LDHA, DNAJC15, HNRNPA0, QSOX2, IMPDH1, VTI1B, TMEM120B, EMP1, CUL7, RTN4, FCGRT,
CERCAM, NIBAN2, WIPF2, TRMT9B, SFRP2, SCARB2, HNRNPLL, KANK2, CHD3, ADGRB2, BAZ2A, EHD3, BCAP29, RPL4, QPCT, MRPS6, TIMP2, AP1G1, CDC42BPA, SLK, MCC, MLPH, IL6ST, KPNA6, RAB15,
GAL3ST4, ENAH, PAPSS2, SH2D4A, R3HCC1, HMCN1, HFE, LMNB2, SULF1, OBSL1, IL11RA, DHCR24, MBTPS1, TRMT13, FBXO11, TBCK, SRSF6, COLGALT1, ERCC2, PRRX2, ANXA11, CLEC14A, ANGPT1, XPR1, SRC,
SCCPDH, C6orf62, PGRMC1, CEMIP, MID2, PHLDB1, KLHL36, NLGN4Y, FNTA, MBNL1, SERINC3, ARID1B, ZDHHC21, JAM3, AGBL5, BICC1, PPP6R2, CTNNA1, CAPN5, SLC5A3, KIFBP, DKK3, SMARCC2, MTHFD1L, RIN2,
AK1, CUL4B, RIOK2, AP2A2, DACT3, MDGA1, TCF7L1, PXMP2, SLC25A43, LDLRAP1, BTBD1, PDLIM4, SCRN1, SEC61A1, CTBP1, RNASE4, CLIP3, MMP12, NHSL3, FHIP2A, UBE2H, SLC27A1, SPATS2L, HYCC1, SEC62,
KLHDC10, DPYSL3, VPS9D1, RCN1, ZNF219, TSKU, RNF24, HSPA5, AMPD2, RALA, JDP2, DHTKD1, RNF141, CPNE3, ADAMTS12, PACS1, PTPN14, CIAPIN1, ITGAV, ASL, MYOF, ATF6B, ADCY7, CNOT3, PPP1R9B,
ALDH1A3, CDV3, EIF2AK4, TBC1D5, SH3KBP1, ITGA11, MORC4, ADH5, MTA1, MAPK3, PCYT1A, SMARCA1, STAT3, DLG5, TRIP6, TCF12, AGRN, C14orf132, CMIP, PDLIM2, ADAM10, TENM3, PCDH18, JAK1, PPIC,
ACP2, AP3S1, KIAA2013, NPM3, GOLPH3, GALNT2, THY1, MYO1D, CSF1, H1-0, NRP2, EMX2, PFN2, COL6A3, NSMCE4A, PLCD3, HNRNPU, URM1, SPRED1, ASNS, MCFD2, FASN, LRP5, SAP30L, OGT,
IGFBP5, PALLD, SESN3, C2CD2, VASH1, ADD3, CACNA1C, AUTS2, AGPAT3, CD276, MOXD1, GOLM1, ARFGEF1, PLXDC2, BACE2, SEMA3C, SLC6A6, ACVRL1, PTPRS, GALNT5, FMNL3, ZDHHC16, PRNP, GLYR1, NDST1,
LAYN, USO1, PDGFRL, TCF7L2, TPST1, EGFR, FBLN5, PCMTD1, TNK2, PBX1, DUSP4, EXTL3, GNA12, RAP2A, PTK7, CXXC5, SIRAL2, SMIM44, RBMS1, CISD3, BIN1, PYGL, DUSP7, KIAA0930, WASL,
SLC1A4, RARRES2, CCDC57, MAN2A1, SIRPA, PMPCA, TMEM44, ANO6, KSR1, PLAGL1, GPX1, NCOR2, AKAP9, ZEB2, ENDOD1, PRR5, BET1L, FASTK, TAOK1, ARPC1B, NES, ZNF469, MARS1, FOXJ2, ITGB5,
SMPD1, YY1AP1, AP2B1, TSPAN6, PGM3, MAN2C1, PRSS12, PYGB, RGMB, CAMK2G, RPS27L, THOC7, MAPKAPK2, TBX3, GPR153, LNPEP, TNS3, SERBP1, PDXDC1, ACLY, ABHD14B, ATG2B, PTP4A2, LMCD1, ASCC3,
SNAI2, ACKR4, IFT80, BNIP3L, CDC42EP5, TRAF5, C6orf120, PIP5K1C, TMEM63A, SCAMP4, UBFD1, CHST3, PRKAR1A, TEX261, PGRMC2, UGGT1, MYLK, PPIP5K2, LMO7, MINDY2, ENTPD4, CNTN3, EIF4EBP2, CYB561, ZNF395,
XPNPEP1, EML4, GLG1, UBE2J1, REEP5, TIMM23, TMEM167B, SLC35F5, RAB31, NR3C1, TUBA1A, MGAT4B, OLFML3, NIPSNAP1, SPEG, BASP1, UBE2D1, LGALS3, TTC3, SELENOP, SNTB2, SGCB, SREBF2, YPEL5, GYPC,
LARP6, ARMCX2, COL14A1, SHROOM3, GK5, CADPS2, POGLUT1, CILK1, ACTR3, BTBD2, ASH1L, TM9SF3, ARHGAP17, VOPP1, SEMA5A, EIF3E, SSC5D, MYO9B, PRRC2B, AK5, TNRC6A, CD164, GBE1, FNBP1, DPEP2,
VPS13C, HSF1, MRC2, EFNB1, EHBP1, WDR13, EFNB3, PLXNA1, ERBB2, LOXL4, TMEM250, REEP3, UBE2Z, PCK2, PEX19, PACS2, KDELR2, SUCLG2, ADGRA2, PTEN, PRP4K, H6PD, RFTN1, PBXIP1, ANKRD13A,
PIGS, PGLS, AKR1B10, STT3B, APBB1, ACTA2, HSPG2, GTF3C1, CIZ1, PARVA, LDB2, RECK, ZEB1, ARMCX4, COLEC12, STXBP5, CSNK1D, KIFAP3, CCDC50, ABCA2, RAB9A, MYO18A, ARHGAP31, CREB1, TBC1D16,
TOM1L2, BRPF3, KDM2A, FN1, FHIP2B, PDE4A, ARHGEF1, SGK1, THBS2, CLSTN1, ARMCX3, YARS1, NABP1, GNB1, BIVM, AMPH, CDC50A, ERC2, IVD, SLC38A2, DCAF10, SCAP, USP34, LAMP2, PML,
MAPK1, RUNX1, CALHM2, PTPN21, CPNE1, NRN1, MYLIP, SLC10A7, DPYSL2, SYCP2, CNOT12, NDUFB11, DYNC1I2, MN1, LPP, SMG5, SCAF11, PSMB5, ARL15, CDK5RAP3, WWTR1, ALG2, DNM1, SGSH, YEATS2,
SFRP1, EXTL2, MICAL2, LMBR1, CPT1A, NPHP3, B3GALT6, CTDSP2, JTB, ARL2BP, FAM219B, SAR1A, POLGARF, DCAF4, PPP2R5E, HDAC7, ZFP64, MAN1A1, ANXA7, MSL1, SCRN2, WFS1, ATP8B2, CD302, FGFR1,
FBLIM1, MASP1, DBN1, HERC1, SREK1, SH3PXD2B, TMEM43, ARHGEF40, CLDN11, TNFRSF19, DNMT3A, ATM, RNPEPL1, DAB2, GRAMD4, CREB3L2, EIF4A2, EPHX2, YIPF3, TMEM98, GREM2, STEAP3, SPTBN1, C1orf198, SLC44A2,
COL5A2, ATRX, LRRC32, SGCD, MDH2, FKBP7, TNFRSF1A, TMEM47, DOCK6, CRY2, NME4, PFKL, CTHRC1, C1S, CHPF2, FAM20C, YIPF2, TUG1, USP4, NT5DC2, CPZ, SLIT3, PI4K2B, TMPRSS4, TTYH3,
ATP5F1A, GRB10, SEC31A, TSLIG3A, RDH10, PLXND1, TMEM123, FKBP10, RTL8C, DNAAF9, TRAPPC12, RUNX1T1, THBS1, TSHZ1, PEX11B, SYT7, FEM1B, NAV1, ERGIC1, CTNNB1, TWSG1, SNX6, EXOG, HAX1, MOB3A,
FBXO9, TUBA1B, PLBD2, CD99, NEK6, TRAM2, TGOLN2, HUNK, ANPEP, ANXA4, ZMYM2, CSNK1A1, TLK1, FST, SLC16A7, GLT8D1, EPB41L2, ALG12, PLA2R1, SLC25A24, TMEM185A, AP2A1, ZMIZ1, P3H1, PTK2,
WDR41, CD44, ITFG1, PCDHGB7, MARCKS, LOXL2, TEX2, ABL1, PTGFRN, AGFG1, ALDH18A1, ARHGAP12, TXNDC5, RXRA, SKIC2, CLMP, CITED2, LNX1, QPRT, TRIM13, LAMB1, TAPT1, CRIM1, RASSF8, PPP1CC,
COL4A5, STON1, PLPP1, EPHB4, HEG1, APCDD1, NBAS, PHF21A, PCDHGC3, LRP11, STRN4, TIMP3, VCAN, MVP, NICN1, YBX3, RRAGA, SSPN, RNF103-CHMP3, FKRP, NUDT3, MAP2K5, TSEN15, GLUL, ATP10A,
CHPF, AXIN2, LIX1L, PNISR, DDX42, SNX21, TNS1, SYNPO, VPS45, TWIST2, UBE2F, EFCAB14, CAMK2D, IL1R1, DAB2IP, SUMF2, P4HA3, LTBR, RBFOX2, SNX27, NUDCD3, DLC1, ATP9A, ADAM9, LHX9,
SMARCD1, BACE1, MAGED2, JMY, SIDT2, NREP, SH3RF3, PIK3R1, DLST, TRIB2, FKBP9, ACAA1, RCAN2, TMED10, COL3A1, ALAD, ARHGEF10L, NNMT, FAM114A1, GIT2, ST3GAL2, ATPAF1, LRRFIP1, KCTD3, SLC44A1,
SULF2, PPP2R1A, STT3A, PHYHD1, SELENOF, CD81, DCBLD1, PAPPA, GSTM2, USP53, ABCC4, DPP4, SSR1, CLNS1A, ADAMTSL1, RAB14, GTF2I, CRABP2, MFAP5, XYLT2, SMAD5, EDIL3, RBM39, OSMR, WDFY1,
MIMS2, SRPRA, ZNF827, HOMER3, BMPER, STK38, PLXNB2, UGP2, ARF3, CRTC3, ANTXR1, SH3BP2, FZD7, SPOCK1, CTSB, GNG2, ZNF664, LPCAT1, RPL7A, CDC42EP3, PRKD3, MARCHF8, SNX17, SCFD2, GRIA3,
CTNND1, MPZL1, ELP2, LRRC41, AHCYL1, CAPN2, ZBTB47, DTX3L, NHSL2, CMBL, CALU, LOX, PSAT1, RXRB, COPA, TMEM200A, NOP53, UFM1, IPO8, TMOD3, SLC9A7, KTN1, ARAP1, LSAMP, CNIH3,
SMAD1, DNAJC3, FLOT2, CDK6, ALDH7A1, HSPA12A, RRAS2, YWHAB, ARHGEF25, SSRP1, CCDC80, DNAJC21, SLC39A13, WNT5B, KCNK2, PODNL1, SPPL2B, ADCY6, PCDHGB5, NSMAF, SVEP1, LZTR1, GLT8D2, GALNT10, TTC39C,
CYBRD1, PTPRK, RCOR2, PPFIBP1, CDIPT, S1PR2, RAD23B, MIA3, VCL, AMOT, JAM2, ARHGAP23, LRRC59, PTPN9, ZBED6, FBXL7, SH3GLB1, SLC38A10, MCU, TUBE1, DNAJC10, CDC42EP1, QKI, INF2, NLGN1,
NRBP2, MED12, PDLIM7, TMEM184B, TMEM237, PPT1, CARM1, SEPTIN6, ANKRD28, PIK3R2, ATP8B1, B3GNT9, ZHX3, LUM, TM9SF4, ZFC3H1, PLXNC1, SDC2, LEMD2, PTPRM, MTOR, FKTN, HMGB1, FNDC3B, NOTCH2,
NR2F2, SNX19, WDR26, DPYD, CABLES1, GAS7, GAA, FGD1, CSNK1G2, UBR5, ZCCHC24, TGFB1I1, STK10, DIPK1A, RBM15B, TCEA3, MRFAP1, FASTKD2, SLC25A36, STING1, PDGFD, POLI, EHD2, ACTN1, IQGAP1,
APLP2, DNAJC5, MICALL2, SRPX2, GLI3, PHGDH, ANKRD50, GDI2, MMP14, SYNGAP1, PPP1R3C, ACOT2, NCOA3, ARHGEF17, ZFP36L1, OSTC, SLC38A1, LRP10, GPSM2, SEC24D, PPP1R12A, LOXL3, ADGRL2, APPBP2, AGL,
TTC28, PKIG, KRT4, EFR3A, JCAD, PRKAA1, NISCH, RTL10, KIF13A, RILPL1, DICER1, ORAI2, ABR, PTPRA, CDC42BPB, RNF217, CORO1C, PLPP3, BEND6, CCDC88A, HIP1, NPRL2, SASH1, NUCKS1, ITSN2,
RFNG, SSR4, KIRREL1, TSPAN17, KIF26B, NR2F1, VGLL3, AKNA, SORBS3, POFUT2, PRRC1, COL1A1, EVL, CALM3, ADCY9, ACTR1B, ECPAS, NEO1, CD99L2, DCAF5, MRPS2, DST, TBL1XR1, HEXB, CHD4,
CCN4, MOB1A, MGRN1, NKTR, POFUT1, TMED5, ITGA5, ZYX, COL15A1, MXD4, MAGED1, KCTD1, H1-10, DYNC1LI2, NFAT5, TFRC, PAICS, SH3GLB2, LOC102724560, B4GALT7, UNC13B, CHN1, PLXNB3, GTF3A, UBB,
LOXL1, GOLM2, VASN, MTDH, ALDOC, UBE2E1, EEA1, EPN2, APOBEC3C, NALF1, IKBKB, PCGF5, CGGBP1, RBM5, LRRN4CL, CTIF, COL27A1, PXDN, EPAS1, TBC1D9B, LIMA1, P3H4, EVI5L, TP53I11, VANGL1,
SLC35B2, DMPK, BNC2, GPC4, AKAP11, TSC22D4, SWAP70, SMARCE1, KLF3, HSP90B1, SENP6, GNS, SPON2, LTBP3, GLS2, RYK, ZDHHC9, SH3D19, PTPRG, HOMER2, TMEM63B, NID2, ARAF, GSN, SNX18,
MACF1, MAP1B, RPL22L1, SLC1A3, RAB30, CREBZF, TMEM147, B4GALT1, PNKD, GAS2L1, HGSNAT, CKAP4, GALNT1, TRERF1, STK25, USP22, YAP1, VPS13B, MAP4K4, LITAF, IGDCC4, CAPN1, PLS3, COL11A1, ERLEC1,
AMOTL1, NCKAP1, C11orf87, TSPAN5, GAS1, TRPS1, VAMP2, EDEM3, TENM2, ITPRID2, ARHGAP28, MXRA8, GPR176, C1QTNF5, CNDP2, TXNDC15, CTSK, EID1, FOXD1, SELENON, EVA1B, ESYT2, SEMA4F, ITGBL1, ATF6,
MYO1B, TACC1, KLC1, TUBB6, MAN1A2, YWHAE, PCNX1, ARAP3, ITM2B, NFASC, ARMC9, NIPSNAP2, FARP1, MXRA5, TRPM4, COG5, CDH11, CLIC4, NF1, HDGF, GORASP1, RUSF1, PARVB, SLC6A4, UNC119B,
KDELR3, USP24, RPS6KA2, MED13L, ITGA1, MSRB3, DCAF7, MDFIC, DOCK1, C6orf89, FZD6, TBC1D8B, DHDDS, CALCOCO1, RCOR3, TAX1BP3, RPN2, GNPTAB, FIBIN, TPM4, RNPEP, ADAMTS5, DCTN2, ENTPD6, BIRC6,
SLC6A9, POPDC3, TRIM2, HLA-E, BOC, PRSS23, COL12A1, SMIM29, OPTN, SHISAL1, PRXL2C, CYP1B1, NR1D2, MEGF8, ZNF22, RNASE1, ZNF512B, SLC25A3, RORA, DENND2B, AHRR, TMLHE, ICMT, FBN2, PCYOX1,
ZFAND3, GNB4, BTBD6, DSEL, ELAC2, ATXN1, ANP32B, GALNT18, BMP1, DGCR2, SGSM3, SP8, PWWP3A, TRAK1, LLGL1, POU2F2, FAT4, ZNF358, SZRD1, SV2A, DRAM1, TCEAL6, INSIG2, BLTP2, ILK,
SOCS5, TTC17, ARCN1, MEGF6, MALT1, SPG11, VPS16, TENM4, ZMYM4, SSBP3, MESD, POSTN, PREPL, MMAB, MEX3C, GRSF1, C1D, TGFBR2, MVB12A, RNF220, FRMD4A, CCBE1, TK2, MAMLD1, STXBP6,
ITCH, SHISA5, UBXN6, TRAM1, TMX3, ENG, MMP17, DR1, RHOQ, TTLL12, RDH11, RLIM, DCHS1, OXTR, NUMBL, NCOR1, RUNX3, PHACTR2, KDM1A, PHETA2, ATP2A2, PLOD1, PDGFRB, ZDHHC8, ADD1,
DYNLL1, LTBP1, ZMYM3, TRPV2, HDGFL3, PITPNA, PDZD11, NEXN, NR2F6, KIAA1549L, ATF5, GSDMD, WIZ, SHC1, RHOC, DPY19L1, AKR1C1, UBE2E3, AFAP1, PTGES2, PTX3

Gene list: GSE224311 3 V 2 CHAETOCIN HUMAN
Study: GSE224311
